Set: TLR10
Species: Homo sapiens
Database: Enrichr library LINCS L1000 CRISPR KO Consensus Sigs
Set type: genes differentially expressed after knockdown, knockout, mutation or overexpression of the named gene
Resource: https://maayanlab.cloud/sigcom-lincs/#/Download

Up-regulated or higher (246):
ABLIM1, ACTN1, ADGRG6, ADGRL2, AHCYL1, AHSP, AK4, AKAP11, AKAP12, AKR7A2, AKR7A3, AKT3, ALCAM, ALOX5AP, ANKRD27, ANO10, ANOS1, ANXA3, AQP1, ARG1, ARMCX2, ARNT2, ASAP1, ATP1A1, B4GALT5,
BBOX1, BCHE, BCL2A1, BHLHE41, BIRC3, BST2, CA2, CADM1, CALML3, CALML5, CAV2, CCR7, CD36, CD40, CD53, CD70, CD74, CD93, CDH3, CDH5, CH25H, CHD7, CHL1, CLC, CSF2RB,
CTNND1, CTSG, CX3CL1, CXCL10, CXCL11, CXCL12, CXCL13, CXCL9, CYBRD1, DCHS1, DCT, DKC1, DMD, DNAJA3, DSC1, DSG1, EDN3, EDNRB, EGR2, EGR3, EHBP1, ENTPD1, EREG, EXOSC4, FABP4,
FCER1A, FCGBP, FEZ1, FKBP4, FLG, FMO1, FMO2, FOSL2, FZD6, GALC, GATM, GBP1, GIMAP4, GJA1, GPD1L, GPM6B, GPR171, GPR183, GPR65, GPRC5B, GYPC, HHEX, HK1, HLA-DRB1, HUWE1,
ID4, IDE, IFI27, IL15, IL32, IRF8, IRS2, ITGA3, ITGB3, JAM2, JCHAIN, JMJD6, KCNN4, KLK5, KLK6, KLK7, KLK8, KRT1, KRT14, KRT7, KYAT3, LAPTM4B, LGALS3BP, LMO2, LMO4,
LPL, LRIG1, LY6D, LY75, LYST, MAGEA12, MAGEA3, MAGEA6, MBOAT2, ME2, MEIS2, MGLL, MIA, MLANA, MLH1, MS4A3, MSLN, MSN, MT1E, MT1F, MT1G, MT1H, MT1HL1, MT1X, MT2A,
MTHFD1, MTMR11, MXI1, NAB1, NAV2, NCAM1, NES, NFIB, NID1, NMI, OGFOD3, ORC1, OXTR, PACSIN2, PBX1, PBX3, PCGF2, PDE4B, PDZD2, PDZK1IP1, PDZRN3, PEG10, PER3, PFKFB3, PIK3CD,
PIP4K2A, PLAGL1, PLAT, PLEK, PLP1, PMEL, PNMA2, PPIF, PRG2, PRKCA, PRKD1, PRSS21, PTGER4, PTPRZ1, PTX3, PUF60, QKI, RAB38, RASSF2, RBP1, RGS1, RNASE2, RNASE3, RNF167, RUNX3,
SAMSN1, SCRIB, SCUBE2, SEC14L1, SELL, SERPINB9, SFRP1, SLC39A14, SLC39A4, SLC43A3, SLC4A1, SLC4A4, SLC7A1, SLPI, SLURP1, SMC1A, SRGN, SRPX, SST, SYNM, TACSTD2, TAL1, THBD, TICAM1, TIMM9,
TKTL1, TLE4, TMEM45A, TNFSF10, TNFSF4, TNIK, TNS1, TOX, TRAF1, TYR, TYRP1, UBE2E3, UBR4, VIM, VWA8, WLS, WNT5A, WWTR1, XPO7, ZDHHC6, ZNF185

Down-regulated or lower (244):
ABHD2, ABHD3, ACAN, ACTA2, ADCY1, ADGRG2, ADM, AEBP1, AGAP1, AGR2, AHSG, AK1, AKAP7, AKIRIN1, AKR1C1, AKR1C2, AKR1C3, ALDH1A1, AMACR, ANGPT1, ANKRD36, ANXA4, AOC1, AP3S1, APOA2,
APOD, ASPN, ASS1, ATP2B2, ATP6V1F, ATP8B1, BPIFA1, BRD2, BTG1, BUD23, C4BPA, CAMKK2, CASP2, CASP6, CCDC69, CCN1, CCN2, CCNG2, CD52, CD9, CD99, CDK2AP1, CEACAM5, CEACAM6, CEMIP,
CGA, CHIC2, CKS2, CLDN3, CLDN4, CLEC3B, COL10A1, COL1A1, COL2A1, COL6A3, COMP, CP, CPA3, CPSF4, CRYM, CST1, CST3, CTNNB1, CTSK, CTSZ, CUX1, CYB5A, CYBA, CYP1B1, DAPK1,
DBI, DDX3Y, DEF8, DIP2A, DKK1, DNMT3A, DSP, DUSP1, EIF1AY, EIF2S3, ELN, ENC1, ENPP1, EPCAM, EPS8, EXPH5, FAP, FBLN1, FBXW12, FGFR3, FN1, FST, FXYD2, GADD45A, GAPDH,
GLRX, GLUL, GPNMB, GPRC5A, GRK2, GSE1, GTF2H3, HAUS2, HEBP2, HMGB3, HMGN3, HNRNPL, HOXC10, HOXC6, HP, HS3ST2, HSPA1A, HSPA8, HSPB8, HTRA1, IFI6, IFITM2, IFITM3, IFT20, IGFBP1,
IGFBP2, IGFBP5, IGFBP6, ING3, INHBA, IPO13, ITGBL1, KDM5D, KRAS, KRT18, KRT19, LAMB1, LDHA, LEFTY1, LITAF, LYN, MAP7, MGP, MUC2, MXD4, MYH11, NBPF10, NDRG1, NDUFV2, NFAT5,
NKX3-1, NOTCH1, NOTCH2NLA, NUDT11, NUPR1, NUSAP1, NUTF2, OLFM1, OSR2, PCCA, PCLAF, PCOLCE, PERP, PHACTR2, PIGR, PLA2G2A, POLR2J, POLR2J2, PPP1CA, PPP3R1, PRKCZ, PRR11, PSD3, PTK2B, PVALB,
RAB14, RAMP1, RBP4, RPS4Y1, RWDD1, S100A10, S100A11, S100A8, S100A9, SAT1, SCAF11, SCGB2A1, SDC2, SELENOP, SERINC5, SERPIND1, SERPINF1, SFRP4, SIRT3, SKP2, SLC17A7, SLC27A2, SLC35D1, SLC38A1, SLC3A1,
SLC44A4, SPATA20, SPINK1, SSBP1, STEAP1, STK26, STK39, SV2B, SYT1, TAGLN, TCF4, TGFBI, TGIF1, THBS2, TIMM22, TIMP1, TIMP3, TLE5, TMEM41B, TMSB15A, TNFAIP6, TOX3, TPPP3, TPSAB1, TPSB2,
TRAPPC6A, TSPAN1, TXNIP, TYMS, UFD1, USP7, VIL1, VSNL1, WASL, XYLT1, YBX3, ZBTB38, ZNF124, ZNF160, ZNF165, ZNF611, ZNF652, ZNF665, ZNF721
